Set: Mouse Cerebellum Mature Oligodendrocyte Markers PMID19013282
Species: Homo sapiens
Database: Enrichr library HDSigDB Human 2021
Study: PMID:19013282
Set type: gene signatures collected for Huntington's disease research
Resource: https://www.hdinhd.org/

Genes (1171):
DBIL5P, LRIG3, GLTP, ARF4, PARD3, KIAA0930, GNG12, MRI1, TCEA1, TMEM9B, ACOT2, PPP2R3A, SMTNL2, ERBB3, LAMP5, CDK4, DIABLO, DDX21, TMED10, SLC25A13, PBDC1, NUDT8, H2AJ, ZNF91, MTHFD2,
ACSS2, RBBP9, FBXW2, OLIG1, ZNF208, TENT5A, TM7SF3, APLP1, CASKIN2, RPP21, ALDH3B1, PRIM2, ZNHIT1, GPR62, SYNM, MAL, TPM3, SH3GLB1, ARHGEF10, RRAS2, STAM2, NDE1, PTER, KLHL2, STXBP3,
TMEM14C, ANKRD13A, SLCO3A1, SPOCK3, RPL17, DBNDD2, TMEM248, PRRC1, WIPI1, SPSB1, GAMT, PIP4K2A, MOB3B, POLR3E, NKAIN1, DEPDC7, OTUD7B, PDK3, IGSF11, ZMAT5, METTL1, FOLH1, CTXN1, LDLRAD4, DDC,
STARD5, DDRGK1, HINT3, EXOC6, PDK1, CLNS1A, RPUSD3, OLA1, CCDC71L, SLC68A2P, TSPAN2, PLA2G4A, RASGRP3, EFCAB14, NUDT2, SYNGR2, VAMP3, FBXO32, RCAN2, TMEM98, SAXO2, HERC1, CYP20A1, TMSB4X, TPPP,
ENPP2, SLC25A1, CRYBG2, NPC1, SCOC, SHROOM2, FAM177A1, CDKN1C, ACSL1, SNAPIN, PFN1, TMEM243, GMFB, MATN2, NFE2L3, FAM151B, PDLIM1, LRRC8D, FBXO2, SPATS2L, RFFL, SEPTIN10, ERMN, FANCC, LEFTY1,
DCTN4, TXNDC12, COMMD2, ENPP4, PEX3, SHCBP1L, DUSP3, SEH1L, FABP5, H2BC11, ST6GALNAC3, INSC, RBX1, CAPZB, DYNLRB1, PHGDH, TJP2, HTRA3, NOD1, TALDO1, PLPP2, IL1RAP, TMBIM1, SSPN, NSMCE1,
CLN8, ELOB, RPL22, MBP, ATOX1, PARN, MED27, SLIRP, PEX5L, SGK2, AP2A1, TESK2, LPAR6, CDH19, TM9SF2, ALDH3B2, TOP2A, IFT43, SFT2D2, SLC71A1, RPRM, AFF3, H2AC18, CLDN14, TMEM192,
FA2H, MRPS23, H2BC7, PEDS1-UBE2V1, CPOX, INTS13, SLC34A3, TIMM10B, POLR3K, SIVA1, BAZ1B, ACOT1, BLOC1S4, SCARB1, GATM, DOCK5, MED31, H2BC21, CHID1, DDX3Y, EPB41L4A, SMIM8, S100A16, ST7L, CCDC91,
TMEM81, GARRE1, PTTG3P, H2AC12, TACC3, SMIM26, LIMD1, HADH, GGH, REEP3, XRCC4, RPS24, SERINC4, COLEC11, LRRC57, NUDT13, ACAA1, CDS2, GET4, BIRC3, CYB5B, IFIT2, CPNE6, NOL4L, CYP2J2,
GTPBP4, CCDC13, GABARAP, MARCHF1, STK39, STMN1, TXNRD1, NSMF, GUSB, UBE2D3, MZB1, DDX10, CMTM5, PDLIM2, ZNF580, DNAJB12, ELOVL1, CACUL1, KRABD5, LPAR1, VPS25, ATRAID, BIN1, LSM10, TRIM36,
ARID5B, DDOST, PRKCQ, IL33, GSTO2, CALM1, NCAM2, PRRG1, ADGRV1, DR1, TATDN1, PCCB, RPEL1, ASPA, ENPP6, SNURF, ELOC, PIGBOS1, PTDSS1, CKS1B, MRPS7, SNHG16, TTC9, BCAS1, GCA,
CAVIN3, POLR3D, C1QTNF12, TMEFF1, CCDC89, MKRN1, LGALS2, RGS3, AFAP1L1, LRRC1, LITAF, P4HTM, PDGFA, MISP3, VAMP5, CSF2RA, STX1A, CARNS1, MKRN4P, SRPRB, VWA1, RPS27, SNRPN, TMEM143, BACE1,
B3GALT4, TRIM13, NUBP1, PTPRD, RAMP2, LGI3, TPMT, ZNF878, KCTD4, TMEM278, CENPA, DUSP7, TMEM17, FBXO36, NECAP2, TAF10, PNKD, NPC2, SCAMP5, SNX5, KCNU1, TBC1D15, PLK3, THBS3, SCNM1,
OSTC, PPP1R3E, MTA3, DNAJC14, H2AC4, RABAC1, SEC61G, DMRTA1, CLMN, LAMTOR1, RAD51D, VPS36, CPA2, CSTB, RIOX2, MYO1D, GNG5, HTATSF1, ATP10B, WSCD1, AMN1, AAMDC, MBD2, RASL12, ZSCAN21,
APLN, USP9X, NUDT19, TMEM123, NCAM1, H2BC13, PON2, DNAJC17, FOLH1B, GNG11, SOX8, EIF2S3B, SELENOS, ZNF24, UGT8, TNFRSF13C, SNX6, RPE, OSBPL5, BLNK, FDPS, GPR137B, MRPL55, ARL2, OGG1,
STARD3NL, ABHD4, UBE2L3, TEX52, TGFA, CHURC1, CENPW, LRRC28, RAB37, RHOBTB3, RNF7, PTPDC1, MKRN3, SERPINB1, SGMS1, PKMYT1, H2BC4, PCP4L1, MAG, NUBP2, MARCHF8, RAB2A, SERF1B, GPR37, RDH5,
ATG4C, CHRM1, BBLN, TXNDC17, CEP85, FGF1, SCCPDH, IL12RB1, LEFTY2, DCAF12, FIS1, SIAH2, PMP22, TMEM242, CDKN2D, COX6A2, STMN4, SLC25A39, CA2, ABHD14A, BORCS8-MEF2B, IRF4, TBL1XR1, RBM11, NOXO1,
WDR46, TAF9B, KLK6, IFNGR2, RAB18, NMRAL1, LZIC, SPOPL, GAB1, NPB, MED6, DNAJC18, EML1, RPL37A, PHC1, ANKUB1, MED29, JOSD2, CARHSP1, FBXL5, IL18, DUSP28, SDF2L1, MSMO1, ENPP1,
ST6GAL1, KIAA1614, EMC6, MAP7, PTP4A1, RRM2B, MAF1, NENF, SGMS1-AS1, EMILIN2, SALL1, SMIM5, MN1, ARHGEF2, KAZN, VKORC1, STX6, WRAP53, RPS7, TMEM268, NIPSNAP3B, MPV17L2, SHTN1, ABTB2, SPOCK1,
MTHFS, SLPI, CCNYL1, ARPP19, SMDT1, PRR5L, PLEKHB1, FAM234B, GFER, LDAH, TF, RHOA, TLCD3A, MTUS1, UPF1, LYRM2, MYRF, ELL2, ELOA, RYBP, AVEN, S100A6, SHISA4, SH3BGRL3, MTF1,
PDGFC, LAMP2, GEMIN6, DEFB136, FAM3A, ARL4D, TRIM7, TLE1, PIGZ, DCAF7, FHDC1, HMGCS1, GFRA1, CMSS1, OPTN, SORT1, DDR1, BPGM, EGFR, TOR1AIP2, SULF2, DNAJC2, MPC1, SGCE, MIIP,
QKI, XAF1, VMP1, GLUL, TFDP2, RAD23B, HSD17B10, AOPEP, MYL4, CD52, GSN, GRHPR, ORMDL2, CSRP1, EIF2S3, SMCO3, CGRRF1, WDFY1, DNM2, BTD, DEGS1, GOLGA7, ANAPC11, GALNT6, POU3F3,
CDK5RAP2, RPL18, SLC45A3, TEN1, TTC1, RCC1, MAD2L2, FKTN, CD9, WDR36, SLC44A1, DNAJC24, RHOU, NKX2-2, CA3, PARP3, RNF130, BACE2, SPACDR, CALM2, ENDOD1, LY6G6D, MEA1, PTTG1, SMIM30,
MYD88, TLL2, TLE6, PGAP2, RETSAT, SLC15A4, SCYL1, TMEM63A, PEDS1, DNM3, HSD17B12, RASGRP2, SEPTIN7, CRTAC1, STXBP6, TMOD2, JAM3, CERS2, TRIM59, PRM1, TMEM14EP, SORBS3, RAPGEF5, LSM5, PLXDC2,
MRPL33, ZNF606, POLE3, SWSAP1, SNAP23, ACY3, FKBP1A, MRPL14, ABCB8, CYB5R2, DBF4, DUBR, PIN4, ZNF688, TRIP4, PABIR2, TSPAN15, TMEM106C, PRIMA1, PCYT1B, SCD, ARL2BP, NABP2, MUL1, DGCR6,
SHROOM1, PLEKHG3, NXPE4, SH3GL3, AGA, FGFR2, OLFML1, RNF112, PIGM, IMP3, S1PR5, PDE6D, CEROX1, ADAMTS4, COBL, PAOX, INSIG1, SHCBP1, STARD6, OMG, CDH11, CENPN, PTK2, SAP18, LEPROTL1,
H2AC8, RNF220, CTTNBP2NL, RASA1, NRGN, PLS1, CRYAB, TNS2, PET100, ATG4A, EVI2A, H2BC6, PI4K2B, KLF6, RACGAP1, NINJ2, NME6, NFKBIA, SMAD7, GSTM3, DNAAF5, P3H4, ADI1, CILK1, H2BC5,
STRAP, PLXNB3, ING5, PLLP, ARSG, JPX, SLC46A1, BMP2, CRIPT, SLCO2B1, RHPN2, CCNYL2, NKD1, STMP1, S100A1, M6PR, MOG, TNNI1, DCAF17, FAM89A, ELAPOR2, RNF157, ISOC2, PDXDC1, MRPL48,
SLC4A2, GNPNAT1, TMEM254, SMIM3, DGKI, CDC37L1, SHB, PMM1, ENPP3, TIMP2, POFUT3, SLC13A3, RASSF4, SGK1, PSMD9, DTWD2, RPRD1A, TRDMT1, NTAQ1, CYP51A1, BRI3, RPS10, DACT3, EFNB3, EPB41L3,
B3GALT5, TRMT10A, EPS15, PINK1, CA14, SENP8, TSLIG1, CDPF1, SEPTIN4, CTSK, ZNF664, NSUN3, MED8, HAPLN2, RHOG, H2AC19, ANKRD49, TBC1D14, MID1IP1, ITGB4, SEC11C, NDUFS5, TIMCC, PLAAT3, TENT5C,
KHDRBS3, QDPR, MED28, TMED2, UBL5, PTGDS, APOOL, SLC6A8, GJB1, EIF4E2, FAM229B, BOLA2B, E2F2, TMEM14A, METTL25, GPR107, TM9SF3, B3GNT9, ERO1A, CCNYL3, HSBP1, DOCK10, RPA2, MRPL36, TMEFF2,
GYG1, ACY1, RFTN1, COMMD1, RELB, FAH, FSCN1, THAP2, AGMO, WIPF1, AURKAIP1, REEP5, RHOC, RBL2, CARD19, OLIG2, PYCARD, ZFYVE19, TMCC3, ARRDC3, CDH20, DHCR7, CENPS, ZNF182, ADAMTSL4,
FAM241A, RPL36, FRMD8, GLOD4, BCHE, H2BC8, SECISBP2L, KRCC1, RAD23A, TENM4, GRB14, FKBP1C, MEF2B, NKX2-8, VAT1, MIPOL1, GSTZ1, ZNF729, COX16, GSTM2, ANKS1B, STX18, HEBP1, GOSR1, DUSP15,
ETV1, RAB7B, POLD3, SLC48A1, SLC25A10, GJC3, GAL3ST1, AGBL3, CLDN34, TCTA, MTMR2, MRPL52, S100A13, FRMD8P1, SOX2-OT, PDE8A, PLEKHF1, RNASEH2B, TOMM6, LIPT2, PFDN5, EDIL3, BORCS8, ANLN, MDP1,
SERINC5, PIGA, YIF1A, SPIDR, LRMDA, TMEM125, ARMCX5, PRDX4, ESRP1, ADCY5, AKIP1, TNFAIP6, CREBBP, DNAJC21, NUTF2, GNG5B, AMDHD2, CYB561D2, MIF4GD, MEST, MTERF1, AP5Z1, SASS6, XRCC3, UBXN11,
PRKD3, ALDH9A1, ZEB2, MYO1E, GK5, CENPS-CORT, BOLA2, FABP5P3, TMEM14DP, SFRP4, QPCT, TM2D2, HHIP, TMEM14B, DCLRE1B, PLA2G12A, ADK, SC5D, NIPSNAP3A, GJC2, KLHL4, KCTD3, CCND2, GAD2, PACS2,
DNAJC19, RBKS, NCF2, CLTRN, DPY19L1, GAS5, GSTK1, ERH, MFSD1, ATP5MC2, ERBIN, TPST1, WDR87, ECHS1, CLDND1, OXSM, SERF1A, CASQ1, CNP, MCEE, NKAIN2, RPL37AP8, TMEM151A, NOL8, PDXDC2P,
ZNF276, PDCD5, B3GNT2, FBXO7, CELA1, MAPK8IP1, IFRD2, SYPL1, OPALIN, RAP1A, PRR18, ITGB3BP, PCOLCE2, CDC42EP2, CDV3, SP2, DPM1, STIMATE, NSUN6, JPT2, COMMD9, DUSP19, PNKP, SLC35A5, UBE2L5,
LEPROT, PMM2, NFX1, PDK4, FAM131B, ARHGAP15, RBM18, PSAT1, ATP2C1, SOX10, GABRR2, SEMA4D, ENY2, PLEKHH1, SH3KBP1, SCP2, NFS1, INPP5K, METTL22, PLP1, CDR2, BCKDK, UQCR10, ABHD5, MARCKSL1,
NUDT14, CD82, SCARB2, TPD52L2, RPP40, NCBP2L, TMEM106B, TIPARP, HEPACAM, NDUFAF2, DEPDC1B, GOLM2, RHOB, TPPP3, UXT, PLCL1, CTNNBIP1, SCN2B, MED30, ZNF107, DHRS7B, TGFBI, ACP1, LBH, ART3,
USP14, NDRG1, ZNF99, RAD1, FECH, POP4, NTHL1, SEPTIN8, LPCAT2, FHIT, MACIR, ADIPOR1, CPD, GNAO1, SLAIN1, CDK18, H2BC10, MRPL20, TMEM42, SPATS1, TOX3, UBXN8, SNX7, CTDSP2, LRRC4B,
COMMD3, E2F6, CSF1, CLDN11, MICU2, PPP1R14A, SSB, RASSF2, NHP2, SYNJ2, MBOAT1, SELENOK, SPATA24, FDFT1, CRIP1, PSMB1, SEL1L, KCP, PPCDC, ELOVL7, DDX3X, LDB3, DBI, USP9Y, SRD5A1,
RALGDS, FRMD4B, HBS1L, GNA12, IAH1, NIPA1, FERMT2, SFT2D1, CD2BP2, OSBPL6, COMMD6, TOR1AIP1, ADAMTSL1, MSANTD3-TMEFF1, HAUS2, PPOX, SAR1A, CALM3, ARHGAP1, ERRFI1, AIF1L, CDK5, EPB41L2, EFHD1, LAP3,
TMIGD1, MXRA7, CPM, VPS52, CDC50A, ADGRA1, KCTD13, ANO4, NUP43, SERP1, IGKV4-1, SPTBN1, POU3F1, CORO1C, RNF141, CYP39A1, TCEANC2, TOP1MT, NKX6-2, BET1L, TSACC, GPRC5B, PAQR8, TPM1, TMEM117,
PTK2B, SVIP, AFG2B, NDUFA7, GORASP2, BLOC1S1, RPL37, UBE2A, BABAM2, GPT2, SNX22, DGCR6L, PTTG2, ADA, NRAS, MAPK3, S100B, SYT11, AK3, ADSS1, GADD45GIP1, PCLAF, SMC1A, SLC35B2, RNASEK,
SLC60A2, RHPN2P1, NCOR1, PPHLN1, APOD, CENPL, MKS1, ZDHHC20, SHKBP1, ENOPH1, UBXN1, PRICKLE4, TMEM144, FAM178B, TMEM97, NCBP2, RPS15, FAM13C, SIRT2, BFSP2, BMP2K, NUDT7, CKLF, PXMP4, SLC25A47,
FANCE, MSRB1, JMJD7, PKD2L1, SYF2, GNG8, GNG7, MAVS, MOBP, CDKN1B, BET1, TWF1, HYI, RPS27L, PLD6, PSMD10, FBXO27, NIPAL4, SRP14, TMEM229A, RNF13
